# 3d CSA

Organism: Rattus norvegicus
Source: Enrichr library TG GATES 2020
Set type: genes differentially expressed in rat or human cells and tissues after a compound
Resource: https://toxico.nibiohn.go.jp/english/

Genes (272):
4933427D14Rikl, Abca8, Abca8a, Abcb1a, Abcc3, Abhd1, Ablim3, Acacb, Acsm2, Acy3, Adgrv1, Adipor2, Agmo, Agpat3, Ahctf1, Ahsp, Akr1b15, Akr1b7, Akr1c3, Akr1c3l1, Alas1, Alas2, Alcam, Aldh5a1, Ankrd44,
Dao, Apoa4, Apobec1, Apol9a, Arfgap3, Arhgef26, Arhgef3, Arl6ip1, Armc9, Arrdc3, Arrdc4, Asns, Asrgl1, Tat, Baz1a, Bche, Bcl3, Bcl6, Bet1, Bhlha15, C2h4orf46, Ca3, Ca8, Capns1, Cavin3,
Ccdc149, Ccdc28a, Ccl21, Ccl3, Ccnd1, Ccng2, Cd320, Cdc50b, Cdk5rap3, Cela1, Cep57, Cers6, Chd1l, Chmp4c, Cib2, Cited2, Clec2d2l2, Clec4a3, Cmtm6, Cndp2, Coq10b, Cpa2, Cpq, Crat, Crem,
Cryl1, Csad, Cttnbp2, Cul2, Cux2, Cxcl9, Cyp1a2, Cyp2c13, Cyp2d4, Cyp2u1, Ddost, Dio1, Dnajb9, Dnase2b, Dock11, Dtd1, Dusp1, Ebi3, Edem2, Eif2ak3, Epha3, Erg28, Erp44, Esr1, Faap20,
Fam13a, Fam89a, Fastkd5, Fcgr3a, Fdx2, Fgf21, Fgr, Fitm2, Fkbp11, Flvcr2, Foxa1, Foxa3, Foxh1, Fsd1l, Gabbr1, Gadd45g, Gadl1, Gbp2, GM20498, Gna12, Gnat3, Gpr108, Gpr68, Gpt2, Grem2,
Gsta3, Gstm3, H6pd, Hbb-b1, Hccs, Hdac2, Hm13, Homer1, Hyls1, Icam1, Ier3, Ifit3, Ifitm3, Igsf6, Il15, Il17b, Il1a, Il1r1, Inhbe, Irs3, Isg15, Itga6, Itgb2, Kiaa0040, Krt79,
L2hgdh, L3hypdh, Lancl1, Lgsn, LOC100366216, LOC100910973, LOC100911030, LOC100911506, LOC102550606, Loxl2, Lztfl1, Mab21l3, Manea, Mapkapk3, Mcm4, Mettl15, Mlec, Mpeg1, Ms4a6a, E2f2, Mt2, Mx1, Myc, N4bp1, Ncald,
Nceh1, Ndufaf4, Nox4, Nr1d1, Nr1d2, Nr3c1, Nucb2, Nupr1, Otud1, P2rx4, P4hb, Pabpc1l2a, Pak1ip1, Palm2akap2, Paqr9, Pcp4l1, Pctp, Pdzph1, Pelo, Phlda3, Pla2g2d, Plcxd2, Plekhb1, Plpp6, Pm20d2,
Polg2, Poteml2, Ppat, Ppp1r2, Ppp1r9b, Prickle1, Prim1, Prlr, Procr, Psat1, Psph, Qpctl, Ranbp17, Rassf6, Rb1, Rcan1, Rimoc1, Rsad2, RT1-Db1, Rxrg, S100a9, Sall1, Saraf, Sclt1, Sec61a1,
Sema3c, Sesn1, Sez6, Sgpl1, Sik2, Slc10a2, Slc13a4, Slc16a1, Slc1a2, Slc22a25, Slc22a30, Slc22a8, Slc25a25, Slc25a32, Slc29a1, Slc39a4, Slc9d1, Slco1a6, Slfn3, Spart, Spidr, Sqor, Sult1e1, Tbccd1, Tcf25,
Tent4a, Tent5c, Thrsp, Thumpd1, Timm9, Tlk1, Tmcc2, Tmed3, Tmem131, Tmem176a, Tmem258, Tnfsf13, Trim24, Trmt10c, Tuba4a, Tubb4b, Tyrobp, Uso1, Usp10, Xiap, Zdhhc23, ZNF436
